# CPC010 HA1E 6H-k784-3188-10.0

Organism: Homo sapiens
Source: Enrichr library LINCS L1000 Chem Pert
Set type: genes differentially expressed after treatment with a drug or compound
Resource: https://clue.io/

Up-regulated or higher (71):
ACTL7A, ADH5, AP1M2, APOE, ARID4B, ATP5F1D, BAZ2A, CACNA1I, CALHM2, CAPZA2, CBLL1, CCND1, CEP104, CHMP4A, CYP51A1, DERA, DICER1, DTNA, EIF3G, GAR1, GYS1, HAVCR1, HIGD1B, HIGD2A, HSP90B1,
HSPH1, HUS1, IDUA, IGHM, KAT8, MELK, MGRN1, NOX4, NPHS2, NPTN, NRG1, NTRK2, NUDT7, PHGDH, PLSCR2, PLXDC1, PLXNA1, PLXNB1, PODXL, POLR3F, PPP1R14B, PPP2R5B, PTK2B, PTMA, PTPRF,
PWP1, RAB2A, RFPL2, RFX1, RIMS2, RNASEH2A, SERPINB3, SLC22A1, SLC29A1, SLC30A10, SLC38A6, SLC38A7, SLC3A2, SPINK2, SPPL2B, SQLE, SRC, SSTR3, SYNRG, UTP25, ZNF586

Down-regulated or lower (28):
- METRN (meteorin, glial cell differentiation regulator)
- DNAJB1 (DnaJ heat shock protein family (Hsp40) member B1)
- CROCC (ciliary rootlet coiled-coil, rootletin)
- TOR1A (torsin family 1 member A)
- LYRM1 (LYR motif containing 1)
- DKK3 (dickkopf Wnt signaling pathway inhibitor 3)
- RECK (reversion inducing cysteine rich protein with kazal motifs)
- BHMT2 (betaine--homocysteine S-methyltransferase 2)
- BLVRA (biliverdin reductase A)
- BABAM2 (BRISC and BRCA1 A complex member 2)
- DEPDC5 (DEP domain containing 5, GATOR1 subcomplex subunit)
- H2BC8 (H2B clustered histone 8)
- EGFR (epidermal growth factor receptor)
- BRD4 (bromodomain containing 4)
- BUB1 (BUB1 mitotic checkpoint serine/threonine kinase)
- RNPS1 (RNA binding protein with serine rich domain 1)
- OXCT1 (3-oxoacid CoA-transferase 1)
- B4GALT1 (beta-1,4-galactosyltransferase 1)
- FAM234B (family with sequence similarity 234 member B)
- COG7 (component of oligomeric golgi complex 7)
- ATP6V0E1 (ATPase H+ transporting V0 subunit e1)
- CYP2A7 (cytochrome P450 family 2 subfamily A member 7)
- MAPKAPK2 (MAPK activated protein kinase 2)
- ATXN7L1 (ataxin 7 like 1)
- COPB2 (coat protein complex I subunit beta 2)
- JADE2 (jade family PHD finger 2)
- DCAF7 (DDB1 and CUL4 associated factor 7)
- DTNB (dystrobrevin beta)
